Organism: Homo sapiens
Source: Harmonizome dataset Carcinogenome Chemical Perturbation Carcinogenicity Signatures
Set type: small molecule perturbation
Association: gene-small molecule perturbation associations by differential expression of gene following small molecule perturbation
Measurement: gene expression by L1000 assay

Increased expression (15):
DHRS2, AGR2, CXCL2, LGMN, PDLIM1, ADGRE5, PRKCH, S100A4, DUSP11, HEBP1, INSIG1, PPP1R13B, CXCL3, RNMT, NUCB2

Decreased expression (14):
- CAB39 (calcium binding protein 39)
- FASTKD5 (FASTK mitochondrial RNA regulator 5)
- BASP1 (brain abundant membrane attached signal protein 1)
- LAP3 (leucine aminopeptidase 3)
- CNDP2 (carnosine dipeptidase 2)
- PCNA (proliferating cell nuclear antigen)
- KIF14 (kinesin family member 14)
- KRT14 (keratin 14)
- LYPLA1 (lysophospholipase 1)
- PRR15L (proline rich 15 like)
- ADRB2 (adrenoceptor beta 2)
- ITPA (inosine triphosphatase)
- CDS2 (CDP-diacylglycerol synthase 2)
- AQP2 (aquaporin 2)

Gene list: CRCGN016_MCF10A.WT.HP_24H:G08
4,4'-methylene-bis(2-chloro?aniline) 32.65 um perturbation at 24 h in MCF10A.WT.HP (Carcinogenome)
